Set: Interleukin-1_human_epidermal keratinocyte_GDS3011_ligand:227
Species: Homo sapiens
Database: Enrichr library Ligand Perturbations from GEO
Study: GDS3011
Set type: genes differentially expressed after treatment with a ligand
Resource: http://www.ncbi.nlm.nih.gov/geo/

Up-regulated or higher (323):
ACTG1, ADAMTS1, ADGRG1, ADIPOR2, AKR1C1, AKR1C2, ALAS1, ALDH1A3, ALOX12B, ANP32B, ANXA1, ARF1, ARHGAP17, ARPC2, ASS1, ATF3, ATF4, ATP1B1, ATP6V0C, B2M, BAMBI, BBC3, BHLHE40, BMP2, BSG,
BTG1, BTG2, CAB39, CANT1, CAP1, CCL20, CCNL1, CD24, CD47, CD59, CD63, CDC42EP1, CDCP1, CDKN1A, CDYL, CEBPB, CKAP4, COTL1, COX6A1, COX8A, COXFA4, CRABP2, CRKL, CSTA, CSTB,
CTDNEP1, CTSA, CTSC, CXCL1, CXCL10, CXCL2, CXCL3, CXCL8, DDR1, DDX47, DEFB4A, DHRS1, DUSP1, DUSP7, EDN1, EEF1A1, EEF1A1P9, EEF1G, EFHD2, EFNA1, EFNB2, EHD1, EIF1, EIF3L, ENO1,
ETHE1, ETS1, ETS2, FAT1, FAU, FDFT1, FEZ1, FNDC3B, FOSL1, FST, FTH1, GABARAP, GADD45A, GBP1, GM2A, GNB1, GPX4, GRN, GSTO1, H2AC19, H3P6, HBEGF, HCAR3, HIF1A, HINT1,
HLA-A, HLA-B, HLA-C, HLA-E, HLA-J, ICAM1, IDI1, IER2, IER3, IFI27, IFIT3, IFITM2, IFITM3, IFNGR1, IFNGR2, IGFBP3, IL1A, IL1B, IL1RN, IL36G, ILK, INAVA, INHBA, IRF1, IRF6,
ITGA5, ITPKC, IVL, JARID2, JPT1, JUN, KLF6, KRT17, KRT33A, KRT34, KRT6B, KRT75, LAMB3, LAMC2, LCN2, LGALS1, LGALS3BP, LGALSL, LIMA1, LITAF, LOC100505584, LRP10, LTA4H, LY6D, LYN,
LYPD3, MAP2K3, MAP7D1, MAPK6, MARCKSL1, MICAL2, MIF, MRPS16, MT1E, MT1H, MT1HL1, MT1X, MT2A, MYL6, MYO1B, NAE1, NAGK, NAMPT, NCF2, NDRG1, NDRG2, NDUFS5, NEU1, NFE2L1, NFKB1,
NFKB2, NFKBIA, NINJ1, NOD2, NOP10, NOP53, NOTCH1, NPC2, NRDC, NUTF2, OAS3, ODC1, OPTN, P3H2, PABPC3, PALLD, PALM2AKAP2, PANX1, PARP1, PDLIM1, PDZK1IP1, PFN1, PGAM1, PGLYRP4, PHLDA2,
PI3, PLAU, PLAUR, PLK2, PMAIP1, PPA2, PPIA, PPIF, PPP1R10, PPP1R15A, PPP2CB, PPP4C, PPP4R1, PRNP, PSMA6, PSME1, PSME2, PTTG1IP, RAB32, RAB38, RAN, RELB, RFX5, RHCG, RHOA,
RHOB, RND3, RPL15, RPL18AP3, RPL19, RPL23A, RPL24, RPL27, RPL27A, RPL28, RPL30, RPL32, RPL36, RPL36A, RPL37, RPL39, RPL6, RPL7A, RPS11, RPS12, RPS13, RPS14, RPS15A, RPS21, RPS23,
RPS27A, RPS28, RPSA, RRAS, S100A2, S100A7, S100A8, S100A9, SAA2, SAT1, SDC4, SERPINA3, SERPINB1, SERPINB2, SERPINB3, SERPINB4, SERPINB7, SERPINE1, SERPINE2, SFN, SGK1, SH3BGRL3, SINHCAF, SLC25A3, SLC39A6,
SLC75A1, SLPI, SOD2, SPINT1, SPRR1A, SPRR2B, SPRR3, SQLE, SQOR, SQSTM1, TACSTD2, TAP1, TAPBP, TAX1BP3, TFRC, TGM1, TJP2, TMEM132A, TMEM59, TMSB10, TNF, TNFAIP2, TNFAIP3, TNFAIP6, TNIP1,
TRIB1, TRIM16, TRIP10, TSPO, TUBA4A, TYMP, UBA52, UBB, UBC, UBE2L6, UBE2S, UBE2Z, UQCRH, VAT1, VDAC2, VIM, WNT4, WTAP, WWC1, YPEL5, ZC3H12A, ZFAND5, ZFP36

Down-regulated or lower (277):
ABLIM1, ACTB, ACTN4, ADAM15, AHNAK2, ALDOA, ANXA2, ANXA7, AP2M1, APMAP, AQP3, ARL4A, ARPC1A, ARPC5, ATP1A1, ATP1B3, ATP5F1B, ATP5MJ, ATP6AP1, ATP6V1F, ATP6V1G1, BAP1, BCAM, BEX3, BTF3,
C19orf53, CAMK2N1, CCN1, CCND2, CCT5, CD9, CDH1, CDH16, CDK2AP1, CEBPA, CES2, CFL1, CHCHD2, CHMP3, CLIC3, CLSTN1, CNBP, COL17A1, COL7A1, COPE, COX6C, COX7A2, COXFA4L2, CRYAB, CSK,
CXCL14, DCXR, DDIT4, DDOST, DHCR24, DKC1, DLST, DNAJA3, DNAJB1, DRG1, DSC1, DSC3, DSG1, DSP, DSTN, DYNLRB1, ECH1, EHD2, EIF4A2, EIF6, EMD, EPPK1, ERP29, FABP5, FAM162A,
FASN, FBL, FGFBP1, FGFR3, FHL2, FKBP5, FLNA, FLNB, FTH1P5, FTL, FXYD3, GAPDH, GARS1, GIPC1, GLRX5, GNAS, GPX3, GSTP1, GUK1, HAX1, HMGB1, HMGN2, HNRNPAB, HSPA5, HSPA8,
HSPB1, HSPD1, HTRA1, IARS1, ID1, ID3, IFI30, IFRD2, IGFBP2, IMPA2, IMPDH2, ITGA3, ITGA6, ITGB4, JUP, KARS1, KDELR1, KLF5, KLK10, KLK11, KLK5, KRT1, KRT10, KRT14, KRT15,
KRT16, KRT18, KRT5, KRT6A, KRT6C, LAD1, LDHA, LDHB, LGALS7B, LOC728825, LY6E, MAFB, MALL, MDH2, MIR1244-3, MKNK2, MST1R, MYC, NACA, NDE1, NDUFA10, NDUFB1, NDUFV1, NME1, NUPR1,
OLFML2A, OTUB1, P4HA2, P4HB, PABPC1, PCNP, PDIA6, PERP, PFKP, PKD1P1, PKM, PKP1, PKP3, PLCD1, PLD3, POLR2A, POLR2E, POLR2J, PPA1, PPDPF, PRDX1, PRSS23, PSAT1, PSMB5, PSMC5,
PSMD6, PTPRO, PXN, PYGB, RBBP8, RBCK1, REXO2, RGS2, RHOD, RNH1, RPL10, RPL11, RPL12, RPL13, RPL21, RPL26, RPL29, RPL3, RPL34, RPL35, RPL37A, RPL38, RPL4, RPL41, RPL8,
RPLP0, RPLP1, RPS16, RPS17, RPS18, RPS19, RPS2, RPS20, RPS24, RPS26, RPS27, RPS29, RPS3, RPS3A, RPS7, RTRAF, RXRA, S100A10, S100A14, S100A6, SCD, SDC1, SEC13, SERINC3, SERPINB5,
SHC1, SLC1A5, SLC20A1, SLC25A5, SLC2A1, SLC3A2, SLC67A1, SLC6A8, SLC7A5, SNAI2, SNHG32, SNU13, SNX5, SOX15, SPCS1, SPON2, SPRR1B, SREBF1, SRM, SRSF3, SRSF9, ST6GALNAC2, STARD7, STT3A, TAGLN,
TCEAL9, TECR, TGFBI, TIMP1, TKT, TMA7, TMSB4X, TNFRSF12A, TNFRSF21, TNS4, TPT1, TSC22D3, TUBA1B, TUBB, TUBB4B, TUFM, TXNIP, U2AF1, UNC5B, UPK1B, WDR83OS, WNK1, XPO6, YBX1, YWHAZ,
ZNF185, ZNF706
